Gene set: LGMN
Species: Homo sapiens
Database: Harmonizome dataset LINCS L1000 CMAP CRISPR Knockout Consensus Signatures
Description: legumain. This gene encodes a cysteine protease that has a strict specificity for hydrolysis of asparaginyl bonds. This enzyme may be involved in the processing of bacterial peptides and endogenous proteins for MHC class II presentation in the lysosomal/endosomal systems. Enzyme activation is triggered by acidic pH and appears to be autocatalytic. Protein expression occurs after monocytes differentiate into dendritic cells. A fully mature, active enzyme is produced following lipopolysaccharide expression in mature dendritic cells. Overexpression of this gene may be associated with the majority of solid tumor types. This gene has a pseudogene on chromosome 13. Several alternatively spliced transcript variants have been described, but the biological validity of only two has been determined. These two variants encode the same isoform. [provided by RefSeq, Jul 2008] (NCBI Entrez Gene Database, 5641)
Link: https://ncbi.nlm.nih.gov/gene/5641
Set type: gene perturbation
Association: gene-gene associations by differential expression of gene A following perturbation of gene B
Measurement: gene expression by L1000 assay

Increased expression (249):
MMP1, NUSAP1, TPSAB1, FASN, SCD, LTF, PSMF1, GNA11, S100A2, ABHD6, KRT8, HMGB2, NELL2, AEBP1, HNRNPM, LRRC15, HTRA1, CCDC92, TNS3, TACC3, KCTD5, FBLN1, APOB, KRT18, PLPP3,
TGFB1I1, DSP, PLXNA1, RPA3, HNRNPD, COL6A1, COL6A2, CENPF, KIF14, EIF3B, G0S2, NEK2, TIMP3, TYMS, UAP1, COQ8A, MELK, PDGFA, PTTG1, CXCL9, SPINT2, LAMB1, PLK1, SLC37A4, MAD1L1,
SERPINF1, PSRC1, RBBP8, COG7, SNRNP70, PPARG, ENG, CDKN2A, ALDH4A1, NCAPD3, SCUBE2, TRIM28, LOXL1, RXRA, GTSE1, FZD2, FGFR3, PLXNB1, MSANTD2, REG1A, RTN1, CCNB1, ELN, AKR7A2, CENPU,
BAG6, FST, RAMP1, MEIS2, RPS4Y1, DNMT1, DHCR7, MAD2L1, PDGFC, PAN2, LMNB2, HDGF, FOXM1, SUPV3L1, SAP30, NUDT1, SPON2, ITGB4, UBE2S, HK2, RACGAP1, CDCP1, KANK2, ZCCHC14, ITPK1,
ZMIZ1, AURKA, NSD2, RUVBL2, FADS1, UBAC1, SKIC2, NVL, IDH3B, DMBT1, SNAI2, AXL, SEMA3F, REG3A, TSC2, KRT17, GINS1, MCM3, POLD1, ZWINT, INTS1, JAG1, CA2, PCYT2, SULT1C2,
ALDOA, APMAP, KRT5, TES, LSS, SPINK1, NR2F1, PRKCI, TOP2A, DCXR, THOC6, ACAT2, KIF20A, RAPSN, SUN1, PBK, HNRNPA2B1, CD320, HNRNPR, MNS1, CPNE1, THAP12, SAFB, CEL, DACT1,
CKS2, PLXNB2, CHKB, APOC3, CAMP, EFHD2, FBP1, SAC3D1, ABCD3, PNN, FUBP1, MICALL2, GAS6, CERK, NUMA1, PRPF8, MAN2C1, ECT2, UBE2C, MIOS, PDXK, EPCAM, PMP22, FHOD3, TXLNA,
LEF1, SSRP1, FKBP14, LIG1, SMYD2, CLEC10A, SERPINE2, SLC20A1, CKS1B, MAEA, PTOV1, PAXIP1, RBL2, NDC80, RRAGA, SNRPB, CDH1, ARL6IP1, WASF1, CCND2, HNRNPDL, RGS1, NUDC, SMC4, DPT,
DBF4, CISH, SFPQ, NPY1R, FAM111A, FOXF2, ENC1, COL6A3, MBOAT7, SERPINH1, SAMSN1, COMP, CAVIN1, TBC1D16, SLBP, TFF2, SPINT1, SDC1, ADIRF, BRD8, TMPO, FZD7, EFNB2, DHRS2, SMTN,
ACD, PDGFRA, TMEM158, CHKA, PSCA, GRAMD4, RERE, PRC1, TUBGCP2, CRYBG1, HMBS, CCNB2, LSM6, MPRIP, PLEC, PTN, HMMR, TK1, ISYNA1, H2AX, KIF23, KIF11, DEK, ABCC5

Decreased expression (249):
PROM1, CEACAM5, CXCL8, LGMN, RTN2, FGF13, TUBB2A, PDZK1IP1, CXCL12, ATF3, IFI6, IFI44L, RELB, OXA1L, ABLIM1, SELENOP, CEACAM6, CLDN10, TNFSF10, IL32, DLK1, FOSB, IGFBP2, TUBB2B, CRABP1,
PRUNE2, SEL1L3, IFI27, OPTN, TARBP1, LUM, CADM1, BAMBI, MCL1, TCIM, PDE4B, SAT1, KLF6, IGFBP5, MAFB, BEX4, HSPB8, MAP7, MX1, MGLL, CDKN1A, TGFBR3, RNASE1, PADI2, SLC2A10,
AKAP12, GDF15, RND3, CXCL5, ST6GALNAC5, ATP8A1, OXTR, RBM34, CD163, CXCL1, ALOX5AP, GABARAPL1, PLEKHA1, LMCD1, IFITM1, CCL20, HERC6, PSAP, ISG15, KCNJ2, GCH1, YPEL5, KLK10, SELL, RHOB,
CLCA4, LY75, CTSS, SPP1, H2AC6, ISG20, PALMD, PRKCH, DNAJB9, DRAM1, CEACAM7, PHYH, RUBCNL, MX2, CGRRF1, DEPTOR, H2BC5, SNAP25, CYP2B6, RBMS1, TOB2, LAMP3, EEF1A2, ZMAT3, ITK,
HDAC9, SLC35G2, DDX11, RAPGEF5, UCHL1, KRT23, IGF2BP3, SELENOW, CHI3L2, SLC39A8, TRIM22, TOX, H2AC25, NIBAN1, PRKAR2B, TPD52, ZNF277, AKAP8, DOK5, SLC15A2, MGP, OAS1, MTUS1, OAS2, ADM,
RRAS2, RGCC, CYP4B1, CMAHP, MVP, KLF4, HMOX1, DUSP5, CD164, DEFB4A, RCAN1, DAZAP2, ABCA1, DHRS9, GABRP, NRN1, PNMA2, EGR1, NEBL, FKBP1B, GSPT2, FMO2, CSGALNACT1, DNAJC12, IFIH1,
CRYAB, ETHE1, DDX21, HERPUD1, HOPX, RAB29, CHGB, TAC1, RARRES1, TSPAN7, TRIM2, ACKR3, PCSK1N, PPP1R15A, SNHG14, POPDC3, WIPI1, ADAMTS5, GAP43, PELI1, AMMECR1, HNMT, SERPINA3, AMACR, CCNB1IP1,
IFI35, EFNA1, GUCY2C, CRIP1, TACC1, ANXA1, FAR2, KYNU, EDEM3, GSTT1, CCN2, RAI14, RRS1, PCSK1, NEU1, CPVL, FBLN5, ASS1, NUDT4, ADRB2, HSPA2, TOMM20, TMED9, BIK, P2RX5,
MOAP1, FOXO1, BMP7, TRIB3, BCAS1, ERGIC2, PDGFD, MAPRE2, RUNX1, ZNF281, TREM1, MEN1, RNF167, CCN3, PMEPA1, BEX3, TARP, ALDH1A1, MAN1C1, CEACAM1, TIMM22, ETFB, P2RX4, GNAI1, LETMD1,
ASCL1, CHRNA3, LGALS9, ERAP2, MT1M, CRYM, LY96, ALCAM, PPP2R2B, TCEAL1, FRY, NAMPT, KLF7, PSAT1, SALL2, FLT3, CXCL6, BCL3, KLK11, NDFIP1, CYCS, SQOR, FMO5, HLA-DRA
